Gene list: CPC006 MCF7 6H-valdecoxib-177.6
Species: Homo sapiens
Database: Enrichr library LINCS L1000 Chem Pert
Set type: genes differentially expressed after treatment with a drug or compound
Resource: https://clue.io/

Up-regulated or higher (30):
ADD3, C2CD5, GTF2H3, CCL25, FBXL12, ATN1, BCKDK, SLC27A3, CLN5, BET1, RAC2, PTK2B, CD33, APEH, ADH5, MAP2K5, CDHR1, ADAM11, SYNE2, VAPB, ESR1, TLCD3A, ACSF2, NPRL3, BCL10,
CEP76, GPER1, ASRGL1, EIF4B, GTF2E2

Down-regulated or lower (19):
AFF1 ANO10 ASGR1 CAMK2A CENPC COL4A6 CPOX DRAM1 EED EML3 HOXA10 HSPH1 LDLRAD4 MELK NIPSNAP2 NQO2 QTGAL SESN1 TUBB6
